# PARK2 KD human GSE50864 sample 1796

Organism: Homo sapiens
Source: Enrichr library Gene Perturbations from GEO
Set type: genes differentially expressed after knockdown, knockout, mutation or overexpression of the named gene
Resource: http://www.ncbi.nlm.nih.gov/geo/

Up-regulated or higher (265):
COL11A1, CYFIP1, HDLBP, COL5A1, ADAM9, MOXD1, NRTN, JAM3, USP46, PTPRF, PGAP1, PPP1CB, DUT, CD180, THBS3, SLC26A4, CBX6, MAN2A1, TCFL5, ASS1, SSX2IP, FAM171A1, SRM, ANKRD46, SPARCL1,
ACO1, CD83, GLS, AHNAK2, AR, MEGF8, PROS1, LOC100291393, AKR1C2, TLN2, DBN1, FBXW2, ANXA8, CERS6, SLC38A3, C2CD2, MYLK, DLEU2, AGL, AP1S2, CITED1, ATP11B, CLCC1, ADGRA3, CFI,
CRYAB, CD59, CEMIP, ITGAV, ANXA2P3, MXD4, DYNC1H1, GALNT1, ABHD5, GNPTAB, RPL23, ZBTB20, SERPINA5, KDR, GLCE, JPT2, ABLIM1, PCYOX1, CCL2, ATP13A3, FARP1, TENM4, FABP7, SIK2, LEFTY2,
BRWD1, GFAP, ATXN1, PDE1C, SMC2, UBE4B, LPP, TUBA4A, COL4A5, DCLK1, CHI3L1, PRPF8, FAP, LINC01963, RAI14, CAMTA1, COL14A1, AKT3, CTNND2, PDCD4, SORL1, ABCD3, KRT19, PLP1, FLRT2,
ABCC4, OLFML2A, DHFR, CDON, SETMAR, ANXA2P1, LOC642817, UNC119B, DKFZP564C152, WSB2, GLDC, EDNRB, SLC15A2, EIF4B, CLU, MLC1, HIPK2, TCN1, MYO1D, AKR1C3, POLD2, SERINC5, SERPINA3, RGS16, GCSHP5,
KRT13, ACOX3, ITGAE, RBM3, PARVA, CALD1, PTHLH, RRP15, MBOAT2, SCRG1, RPGRIP1L, LOC100507620, SLC16A4, CBX5, SVEP1, CD302, ZIC1, FAM168A, ZNF423, AGO2, TPST2, LRBA, PRKDC, LPGAT1, DPYD,
DNM3, SNHG14, H2AZ2, MSN, CHGB, MLEC, PPIP5K2, COL6A3, LRP4, ARHGEF6, ASCC3, UGT1A10, SACS, GFPT2, PLEKHB1, AKR1B10, EIF1AX, NFIX, ATP8B2, CHI3L2, CHD3, ARNT2, HSDL2, STON1, MAMLD1,
VPS13A, SLC26A2, GCAT, PODXL, MMP7, GET1, DMXL1, RASSF2, TRDMT1, LIMCH1, LOC103344931, ZBED1, S100B, DIXDC1, AHNAK, CPS1, PSD3, PCMTD2, OXCT1, ASB1, MCM6, TSPAN2, NAP1L3, PDLIM3, RPS6KA2,
CYFIP2, RASGRP1, ACKR3, CPD, RPLP0P6, PDZD8, MAP1B, UGT1A4, STK39, GJA1, TYRP1, NRAS, HNRNPA0, ATRN, PFAS, HACD2, VPS13B, PRKX, DPY19L4, TKTL1, ARB2A, PHKB, ANAPC15, CSDE1, NACC2,
POLA1, LIMS1, MYH10, ARSF, IPO5, MARCKSL1, CREB3L2, AZGP1, FTO, FOS, KRT10, SLC9A7, RIMS3, ARHGAP11A, DPYSL2, TTC3, RPS21, MAGED1, RGL2, TRAK2, AKR1C1, RAB40B, OLFML2B, GPM6B, EGR1,
CYP19A1, BICC1, TUBB2B, SRSF6, GYG2, FAM168B, VLDLR, AHCY, ASMTL, KLHL23, EFHD1, REEP1, SERPINA1, KIF3B, SPHAR

Down-regulated or lower (335):
H1-0, LNPEP, NMI, CRABP2, IRF9, MICB, RIPOR2, EPHA2, H2BC9, PPFIA4, H2BC10, FAS, H4C15, RHBDD3, AMPH, CEL, CTSL, IRF2, NR4A2, H2BC4, EPHA5, SP100, PPP1R15A, GATA6, OAS1,
OAS2, DUSP8, BMP4, ZNF592, PLAAT4, TNFSF10, TNFAIP6, MX1, UBA7, ID1, OGFR, HOXC6, SPINK1, TRIM26, SOSTDC1, IFI30, SAMHD1, DUSP10, SLITRK5, LIPA, CPEB3, C3AR1, RNF19B, TLR3, DUSP4,
CITED2, PDGFRL, PSMB9, HLA-G, IER3, IFI44, IL15, BTN2A1, NECTIN2, CORO2A, PGAP4, H2BC5, IFIT3, CASP1, ZNF137P, ZNF165, ATP10A, ID2B, VAMP8, IFIT5, EIF2AK2, IFITM1, VEGFA, ADGRE1, LOC100509911,
H2AC6, HLA-F, GALE, NPIPA1, H1-2, EVI2B, JADE2, TRIM38, TAP1, H2AC7, CDH6, CXCL10, HMGA2, XAF1, NR1D1, IL13RA2, ADGRG6, BDNF, RND3, PSMB8, IGFBP6, MAD2L1BP, IQGAP2, THEMIS2, CBR3,
RGS4, TRIM21, FUCA1, DIO2, CXCL8, PSME2, VEGFC, GCH1, OASL, IPCEF1, SYNGR3, DKK1, CYP2J2, CASP4, RORA, BTN3A2, CCL5, DDX19B, PRKD2, ID2, MGLL, TMOD1, TGFBR3, IFI35, MDK,
DDIT3, PRSS12, PSME1, BLVRB, NT5E, SCN1B, CX3CL1, NRXN3, CFHR1, SP110, FOXF1, TRIM14, H2AC11, ELF1, PSMB10, NPIPB5, SERPINE2, KLF6, ADGRL3, RBCK1, PKD1P1, ITGA5, SLC16A3, RASGRP3, ANKMY2,
IFI27, DHRS3, PLGLA, HMOX1, DIRAS3, MX2, CROCCP2, MTUS1, CLDN4, IFNB1, ETS2, H2BC21, FLRT1, SPRY2, GULP1, RAPGEF4, TRANK1, IFITM2, CYP26A1, BTG1, IDO1, LY6E, CFB, FAM13A, H3C10,
SEMA3A, H2BC6, COL13A1, MICA, PLA2G4A, CFH, LOC399491, VSNL1, LRRN3, BTN3A3, DNASE2, ADAR, TDRD7, MT3, DHRS2, LGALS3BP, GLRX, OPA3, SERPINI1, TGFA, ZNF274, IL7, LMO2, IRS1, TAP2,
IFIH1, H2AC18, SDC2, WWP2, PDZD2, IFI16, IRF1, IFITM3, MYD88, SREBF1, ADM, CLEC2B, PDLIM1, SCO2, HOXA1, TWIST1, CH25H, CASP7, POLR1HASP, UBE2L6, LTBR, ZNF136, DGKG, RRN3P2, PAPPA,
FLT3LG, TREX1, CTSC, ISG20, MMP12, N4BP1, CTSS, ISG15, APOL1, NPY1R, LGALS9, ZNF75D, ANK3, TRIM22, PUDP, TRIM5, LPL, FGF13, H2BC12, H2BC7, SLC7A5, CSTA, MAB21L1, GBP1, SPRY1,
WARS1, SORBS2, SCN3A, RGS7, MMP13, PTGS2, CCR1, PPP1R3C, CRYBB2, BTC, GNMT, IFIT1, HLA-A, C1R, CCN3, SCG2, VPS26C, HCP5, MEIS2, SP140L, ADGRE5, CDKN1A, CASP8, GMPR, SLC2A1,
PMAIP1, IGFBP3, GPRC5A, LRRC17, ID3, FOSL1, MLLT3, CCND3, TXNIP, BST2, CXCL11, AGR2, GADD45A, HLA-C, SLC3A2, ATF3, IFI44L, RSAD2, LYN, STC2, PRRG4, EVI2A, ACVR2A, BTN3A1, SYT1,
GBP2, MT1E, CEACAM1, TMEM158, KRT81, RGS2, LIN7A, IGFBP5, VCAM1, CMTR1, HLA-B, CD68, HLA-E, SGK1, PLSCR1, STAT1, AOPEP, ACYP1, ADGRG2, GSAP, THSD7A, GBA1LP, TXK, IGFBP4, BTN2A2,
TGFBR2, H2BC12L, CHRNA1, CA9, KYNU, SH3BGR, CD70, LOC100505584, IFI6, APOBEC3G

Study: GSE50864
